# MCF7 MESNA 10UM 24H

Organism: Homo sapiens
Source: Enrichr library Sciplex Drug Perturbation Signatures 2025
Set type: genes differentially expressed after treatment with a drug or compound
Resource: https://jaspar.elixir.no/

Up-regulated or higher (499):
THRAP3, ZNF592, MLLT3, PHF20L1, PSMA5, MZT2A, CFAP97D1, PDXDC1, HSP90AA1, PPP6R3, NAA15, CERS2, GDI2, BAZ1A, ENDOV, TEDC1, EIF4G3, ERP29, CELF1, NGLY1, KAZN, BCL2L1, KMT2A, CCSER1, PRMT1,
THSD4, MRPL13, TRIQK, TGIF1, FRS2, UGCG, IGSF1, INO80D, SLC12A2, UGDH, VAV3, NPEPPS, KLHDC10, RABEP1, USP33, HOOK2, COMMD1, TCAF1, SS18L1, HNRNPL, PPA2, UBE2N, GREB1L, TYK2, HINT1,
PALS1, TSEN54, PCMT1, MAPK10, ZYG11B, CHD9, FAM107B, PARD3B, INTS10, CEP192, S100A13, CTBP2, DPYD, DPEP2, MYO9A, DNAJC3, CHCHD3, NADK, RBM25, UBE2H, NRCAM, ANKRD11, ATP5F1B, NF1, GTF3A,
RPSA, ZHX3, MDN1, RNASE12, FXR1, RBM12B, ATP13A2, IRAK1, PIK3CA, CPSF6, CADPS2, SLC6A4, ZFAND6, SBF2, POU2F1, KANSL1, TSC22D2, HELZ, HSCB, WWP1, SLC38A12, TMED3, TMEM51, GIPC1, KDM2B,
ABAT, RPL8, GAN, USP1, HECW2, TANC2, TCF12, SUMO2, S100A11, GSK3B, HECTD2, KRIT1, FDPS, CSTB, ACTR2, HSP90B1, TMEM117, WDR59, PCNX2, SLC37A1, ITSN2, ETFA, GTF2IRD1, STAU1, UBP1,
FLOT2, TMEM175, DENND1A, TRIM56, ASAP1, GPBP1, CCDC12, DCPH1, TSLIG1, WNK1, LMBR1, MGST1, WDR26, HECTD1, GRHL2, TAF2, SNRNP25, SMARCA4, ANKRD13D, TM7SF3, RAD23B, RHOBTB3, BCL2, MIPOL1, ABTB2,
MGME1, CYRIB, DMXL2, TM9SF4, ENAH, RPL23A, MAST3, FKTN, RETREG3, BMPR1A, PLEKHG3, NCAM2, FCHSD2, IFT122, FHIT, LRP10, WDFY3, ZNF106, PTPRS, PDCD6IP, TIMM9, RBMX, FBXW11, CYFIP1, RERE,
NPAS2, RAB6A, KRT18, NUMA1, HSPD1, SYNJ2, RAD51B, GPAA1, SLC39A6, BIRC6, TBC1D5, HIBADH, IMMP2L, GNA13, NCOA3, CCDC47, SACK1B, RCL1, THOC2, PCNX1, DTNA, PPP1CA, CLIP1, TRIM33, KRT19,
MRPS35, LARP4B, FUT8, RNF130, DYRK1A, SDK1, CASZ1, KIDINS220, ESR1, SLC35E3, ATXN2, FRMPD1, OSBPL10, SEPTIN9, FLNB, CREB1, SERF2, HIPK3, VDAC1, PIAS1, ABCE1, PTPN21, RALGPS1, CEP104, MAST4,
PNISR, NRDE2, HNRNPU, XPO1, BICD1, CLDN4, ABHD2, NHLRC2, RPN2, RALGAPA2, NCEH1, IVD, RAB11FIP3, ARIH1, RACK1, REEP5, TBCE, TTC39C, NRDC, RPS16, SNX8, NBEAL1, SESN1, DHCR7, GUSB,
TET2, EMSY, SPAG1, QKI, UXS1, CFAP161, PTBP2, RPN1, CDR2, MLLT10, ZNF143, LTBP1, SMG1, SLIRP, PUM2, ZNF141, METTL15, ATP1B1, RGS6, LMAN2, CLOCK, POLR2D, PI4KB, DENND4A, ZNF785,
PPM1D, ANKRD26, SIPA1L3, PCDH7, MTCL2, FBP1, ZZEF1, HOMER2, BSG, CORO1C, GLCCI1, SPOP, DDAH1, HSDL2, IGFBP4, GXYLT1, GNGT1, BRI3BP, DENND4C, PGR, HNRNPD, RBBP8, RNF115, TEX14, RANBP9,
SAMD12, PSMB5, TAF3, UBR3, DLG5, PHACTR4, ESYT2, CEP128, MYO9B, EIF2AK3, BRCA1, POLR1A, GREB1, OS9, RSU1, IGSF3, STK39, DUSP16, MVB12B, CUX1, SLC38A9, SLC7A5, NCKAP5, CBX5, ZNF629,
PRRC2C, USP34, CLPTM1, IGF1R, GOLGB1, MEIS1, IGFBP5, ISOC1, PATJ, HMCN1, RPS6KA3, BCAS3, NUP88, MRPL20, SSH2, DMWD, CERS4, FBXL4, GMEB1, MAP3K7, KRT8, KMT2C, SCARB1, SLC24A3, KTN1,
RAD9A, HMGN1, NDUFB10, FBXW8, ECE1, NDUFAF6, WHRN, ZNF398, ELF2, SREBF1, UBE2B, DOCK6, MARK2, ABHD18, PSMD1, STK38L, ABL2, ATXN1, MPP2, GNA14, ADAMTS19, PKIB, SYNGAP1, MELK, AKAP9,
RHPN2, UQCRH, PABPC1, EIF2S2, SLC31A1, INTS6L, DNAJC1, FRMD5, NONO, RNF149, ARHGAP21, LARGE1, ARID2, FARP2, RNF169, PDE4D, LSM12, SMYD3, CYBA, SGMS1, GPHN, ERBB4, PAN3, CYB561, ST8SIA4,
RCAN2, NAV1, SPTSSB, TBC1D1, QSER1, RUBCN, KIF2A, PRDM2, TRRAP, NBEAL2, NR6A1, TUBB, ERRFI1, HNRNPR, PDE8A, DARS1, ZNF124, TET3, ZNF407, LMTK2, KIAA1549, ABL1, GPR137C, FUCA2, KDELR1,
UBE2E2, SFXN2, KDELR2, MACROD2, MORF4L1, BCAS4, H2BC15, GDE1, NRG3, PSMC3, MYSM1, GRB2, MARCHF7, DPH6, TFRC, PDS5B, BLTP2, HIVEP3, SKA2, ITPK1, ATXN3, RNF126, RPL36AL, EMB, RAPH1,
TIAM1, CLCN5, IMMT, CMTM4, AP1G2, ICMT, DYM, ECHDC2, PPFIA1, HMG20A, INTS2, MSI2, RPL7L1, WDR45, RNF111, P2RX4, PACS1, USP32, DNAJB12, PIEZO1, SMURF1, NAV2, PIGN, ATRX, KIAA0753,
CNKSR3, SRGAP1, R3HDM1, TOP2A, ZFYVE26, LY6E, RDX, KAT6A, PLOD3, PAXIP1, SH3BP5, MAP2K5, NEDD9, ELOVL1, FLII, TRIO, DTNB, BUD23, FAM168A, UPF2, SLC44A2, ADNP, PREX1, ARRDC1

Down-regulated or lower (498):
PHAX, EIF3H, CADM1, KAT6B, RIGI, GTF3C2, NPAS3, MCCC2, SUCO, UBC, MYL12B, TFF1, RPS8, SNX5, UBXN7, PRICKLE2, LPCAT1, SP3, CBX1, MPG, NUCKS1, RBM15, RPL21, YWHAZ, DCAF10,
HSPB1, AGO3, WDPCP, RORA, ERCC3, CLDN3, LRP1B, ERBB3, PDSS2, H1-10, TMEM150C, CAMK1D, PRR11, VPS72, MROH1, PTEN, FBXO28, KRT80, ZDHHC20, ITGB1, PACSIN2, GMDS, SRBD1, CKAP2, DYNC2H1,
IFI6, ENOSF1, TANK, CCAR1, ACTG1, WDHD1, TATDN1, TP53, CCNI, NR2F2, ZBTB4, MARF1, MAML3, RAPGEF1, RAB10, ILF3, PSMD6, SETD1B, TCF25, TTLL10, LOC112694756, ITPKC, HNRNPA2B1, PCM1, HERC1,
MKI67, ANGEL1, MALRD1, DNPEP, RPL31, TRAPPC8, PPP1R12A, TMEM131L, FBXO34, AP2M1, TMEM260, TMSB10, ACTR3, NSD1, SMAD2, SERINC5, TPM4, TOMM20, JMJD1C, RAB11FIP1, SMIM14, RPS9, SH3BGRL, NAP1L4, RPS25,
RBM47, MED13L, PLEKHA6, RPL7A, TBC1D9, DAAM1, SLC38A2, LDLRAD4, AGR2, NOTCH2, PCSK6, SMC3, CYP20A1, NQO1, ZFR, IRX3, SLC7A2, RAD23A, PAWR, ERBIN, UBAP2, CACNG4, TBCD, ABCC1, BLTP3B,
NTN1, LITAF, RPL29, RCOR1, SYNCRIP, RPS6, STX6, RPS7, PPIB, CSNK1A1, SETD5, UBL3, BRK1, KIAA1217, PRKDC, ANKRD50, NCOA2, ABCB9, RALY, SEC31A, PRSS23, SYCP2, CTSA, PRTG, PBX3,
TRIM24, MAP3K1, UACA, RPL28, NAP1L1, AFF4, PRPF38B, TBK1, MAPK1IP1L, NSD3, SERBP1, SMARCA2, ANXA2, CDC42BPB, HLA-A, LAMP2, THRB, LRBA, KCNJ3, DSTN, PARP14, TJP1, APOLD1, BLTP1, MBTD1,
MACF1, NHP2, MBD5, EEF2, TGFB2, CDK7, KPNA2, DDX6, ZMYM2, RPS12, SPTAN1, PALLD, RTN3, CCT2, S100A10, MEGF9, HSPA5, BFAR, RPL38, PITPNC1, COL4A5, RNFT1, RAP2C, DCDC2, NCOR2,
HSP90AB1, UTRN, PRC1, CST3, TXNIP, ITM2B, ASH1L, DST, SBNO1, LONRF2, RBM3, UBB, HDLBP, CD9, ADCY9, FREM2, RAB30, NRIP1, ABR, RPL35A, ADGRG6, SND1, MED13, CKAP5, POLA1,
MBD4, DAG1, R3HDM2, PMEPA1, KIF5B, RPL12, RASSF3, BPTF, MTG2, SCAPER, HIPK2, MYO1D, CENPF, SLF2, MTA3, MIDEAS, UBR5, B4GALT1, CHD7, GPATCH8, CLSTN1, PRLR, RBM39, RNF19A, FRYL,
ANXA4, PHACTR2, SPRED2, BRIP1, MED27, ASPM, EPRS1, CSRP1, PER2, PXDN, GLYR1, AVL9, RNF13, DSTYK, SYTL2, TPM1, APBB2, ESRP1, CCNF, SERINC3, RPS2, RPL13A, MAP3K20, TBL1XR1, HNRNPK,
CSDE1, NAALADL2, PCNX4, VPS45, STAT1, AREG, HMGB1, GNPDA1, SQSTM1, STRBP, PRELID2, SLC25A5, TPM3, ATP9A, RTN4RL1, SLC39A11, GFRA1, INPP4B, ADAR, SDHB, TFDP2, SHANK2, PKP4, ZNF292, TBCA,
NAA50, CDV3, CHD6, YLPM1, CGGBP1, MAML2, TMOD3, TPT1, NCOA1, LRRFIP1, HDGFL3, SLC1A5, MKLN1, CHD1L, EPB41L5, GART, SCUBE2, MEF2A, MTDH, RBPMS, EIF2AK2, MAP3K2, ATAD2, HUWE1, RPLP0,
ZRANB3, INO80, LGALS3, TXN2, BRWD1, H3-3B, SLMAP, MRTFA, PRRC2B, FAM177A1, TRIM37, PODXL, SEMA3C, KLF7, SNTB2, SIPA1L1, SIDT1, SRP54, BMP7, TRIP12, CHLSN, YES1, MIDN, CFAP44, SQLE,
PPIG, LRIF1, ISG15, PHC3, FAM13B, VAV2, ANK3, LATS2, POTEF, LARP1B, CD59, RBM10, EEF2K, ARHGAP10, MARK3, ERGIC1, TOP1, MYO6, ACAP2, TMBIM6, SCAF8, PNKD, BMPR2, TPX2, RNF213,
CBFB, SLTM, AUTS2, IFI27, TAC4, YWHAE, RBL1, RAB31, SRPK2, TRIM66, STMN1, PAPOLA, PARD6B, NDUFS1, RPS19, KIF14, SLC38A1, PSMD12, MLEC, MAP2K4, TUBA1B, CTSB, PDXK, RNF43, MPHOSPH8,
PROSER2, PCED1B, ZNF627, RPL37A, FOXK1, MAPKAPK2, SAPCD2, GSTCD, JPT1, CDK6, TTF2, FGF12, NIPSNAP1, RPS21, KMT5B, PTPN14, NDUFV3, DLGAP5, NECTIN2, RPRD2, RPL18, BCAS1, LIMK2, SNRPD2, PPP4R3A,
ATXN7, HELZ2, ZFP36L2, USP48, ELP2, PFN1, EVL, GNB1, RPS5, FOXP1, CAPZB, BTBD7, BRD4, DLC1, EPHA4, SRPK1, ARFGEF3, DYNC1H1, RAP1B, ARTN, OAS3, ACSL3, HLA-E, CDK13, MAP3K5,
TLE1, PSPC1, MACC1, TSC22D1, PBX1, AGAP1, UBA52, MGAT4A, NSD2, ATMIN, BCAS2, TAPBP, TUG1, PTPN1, RFWD3, MDM2, ZSWIM6, EZH2, PIP4K2A, NFAT5, EEIG2, CCND1, KLHL24, STT3B, SKIC8,
RPL32, ENO1, PTPN9, CNIH1, ADIPOR2, SENP6, CDH15, SCAF11, LRCH1, MAU2, MYH9, ITGB4, LRRFIP2, FAM168B, RAD21, TRIM44, USP9X, AKAP11, ARFIP1, ZNF217, AURKA, SYT12, IFITM3
